Screen: Autophagosome completion genes in U2OS
Species: Homo sapiens
Database: BioGRID ORCS
Description: The authors used HT-LC3 expressing cells to measure the accumulation of phagophores due to defects in autophagosome completion|Cells with high HT-LC3 expression represent genes whose KO leads to defects in autophagosome completion
Cells: U2OS (Osteosarcoma Cell Line)
Setup: Timecourse, 3 Hours
Phenotype: protein/peptide accumulation
Library: Brunello (human) (CRISPRn, knockout, Cas9)
Format: Pool, phenotype screen
Genes scored: 19114
Analysis: Log2 Fold Change (L2FC)
Hit criterion: Score.1 (p-Value) < -1.3
Study: Takahashi Y (2019), PMID 31519728

Hits (177):
- CHMP2A: p-Value -2.36
- EPG5: p-Value -2.25
- RGPD6: p-Value -2.17
- SCAP: p-Value -2.11
- RPL3: p-Value -2.07
- TLCD2: p-Value -2.02
- JCHAIN: p-Value -1.91
- VPS37A: p-Value -1.9
- ZNF557: p-Value -1.87
- PTPRZ1: p-Value -1.86
- MYOC: p-Value -1.85
- ADCY7 (adenylate cyclase 7): p-Value -1.85
- ZNF511: p-Value -1.84
- EHHADH: p-Value -1.8
- RAN: p-Value -1.8
- KRTAP5-3: p-Value -1.78
- SMC2: p-Value -1.78
- AFDN (afadin, adherens junction formation factor): p-Value -1.77
- EXOSC2: p-Value -1.77
- LYVE1: p-Value -1.75
- ZNF358: p-Value -1.72
- CERS6: p-Value -1.72
- TARDBP (TAR DNA binding protein): p-Value -1.71
- SOD1: p-Value -1.71
- CRYGS: p-Value -1.7
- PSMB4: p-Value -1.69
- NPIPA2: p-Value -1.69
- H2BC15: p-Value -1.69
- ZFYVE9: p-Value -1.68
- TNNI1: p-Value -1.68
- DRC8: p-Value -1.67
- ATP13A1: p-Value -1.66
- TRA2A: p-Value -1.65
- PFDN2: p-Value -1.65
- MEPCE: p-Value -1.64
- SIGLEC1: p-Value -1.64
- ERMAP: p-Value -1.64
- MTCL3: p-Value -1.63
- DNMT1: p-Value -1.63
- CCDC92 (coiled-coil domain containing 92): p-Value -1.62
- H2AC13: p-Value -1.61
- SUSD4: p-Value -1.6
- VSIG8 (V-set and immunoglobulin domain containing 8): p-Value -1.6
- NKX2-5: p-Value -1.6
- ASTN2: p-Value -1.6
- CCDC86: p-Value -1.6
- SLX1B: p-Value -1.59
- FERD3L: p-Value -1.59
- PRAMEF8: p-Value -1.59
- CCDC28A-AS1: p-Value -1.58
- DUX4: p-Value -1.58
- PRR5: p-Value -1.56
- C20orf203 (chromosome 20 open reading frame 203): p-Value -1.56
- RNF122: p-Value -1.55
- DOP1B: p-Value -1.54
- DCAF10: p-Value -1.54
- RAD54B: p-Value -1.54
- ETHE1: p-Value -1.53
- CPT1B: p-Value -1.52
- ZNF644: p-Value -1.52
- RTN4R: p-Value -1.52
- KIF15: p-Value -1.52
- GINM1: p-Value -1.52
- STK11: p-Value -1.52
- CENPS-CORT (CENPS-CORT readthrough): p-Value -1.51
- GFAP: p-Value -1.51
- CISD3: p-Value -1.51
- EIF5B: p-Value -1.51
- ASIP: p-Value -1.51
- SERPINI1: p-Value -1.51
- CDAN1: p-Value -1.5
- BAZ2A: p-Value -1.5
- NIBAN3: p-Value -1.5
- CASD1 (CAS1 domain sialic acid O acetyltransferase 1): p-Value -1.49
- KRTAP19-5: p-Value -1.49
- KANSL2: p-Value -1.49
- KRTAP10-12: p-Value -1.48
- PRSS3: p-Value -1.48
- ACSM3: p-Value -1.47
- SLC35A5: p-Value -1.47
- MTDH (metadherin): p-Value -1.47
- NLE1: p-Value -1.47
- RHEB: p-Value -1.47
- UPB1 (beta-ureidopropionase 1): p-Value -1.46
- SDE2: p-Value -1.46
- RPS4X: p-Value -1.46
- XYLT2: p-Value -1.45
- H1-5 (H1.5 linker histone, cluster member): p-Value -1.45
- IFNA5: p-Value -1.45
- NPL: p-Value -1.45
- FOXJ2: p-Value -1.45
- NCOA1: p-Value -1.45
- GALNT13-AS1: p-Value -1.45
- ZC2HC1A: p-Value -1.45
- POLD1: p-Value -1.44
- WDR36: p-Value -1.44
- NPHP1: p-Value -1.43
- ELF3: p-Value -1.43
- BIVM-ERCC5: p-Value -1.42
- ABI2: p-Value -1.42
- GPBP1: p-Value -1.42
- RPL18: p-Value -1.42
- NVL: p-Value -1.41
- TBL1Y: p-Value -1.41
- PON2: p-Value -1.4
- OSBPL8 (oxysterol binding protein like 8): p-Value -1.4
- LIG3: p-Value -1.4
- DDX23: p-Value -1.39
- C9orf78: p-Value -1.39
- MAP3K7 (mitogen-activated protein kinase kinase kinase 7): p-Value -1.39
- C10orf90: p-Value -1.39
- MYH1: p-Value -1.39
- HP: p-Value -1.39
- ARF6: p-Value -1.39
- ST18: p-Value -1.39
- NACC1: p-Value -1.38
- OR2T4: p-Value -1.38
- ITPRID2: p-Value -1.38
- PAX5: p-Value -1.38
- ZNF397: p-Value -1.38
- ZNF474: p-Value -1.38
- LSM6: p-Value -1.38
- TEX35: p-Value -1.37
- TUBB: p-Value -1.37
- ESRRA: p-Value -1.37
- H2BC10: p-Value -1.37
- OR6C2: p-Value -1.37
- CERCAM: p-Value -1.37
- GOLGA8J: p-Value -1.36
- FAM47C: p-Value -1.36
- OR7D4: p-Value -1.36
- SPDYE2: p-Value -1.36
- MED25: p-Value -1.36
- SLC39A1 (solute carrier family 39 member 1): p-Value -1.36
- SLC38A2: p-Value -1.36
- KCTD1: p-Value -1.36
- FRG2: p-Value -1.36
- ZNF714: p-Value -1.36
- MAP3K20: p-Value -1.35
- UGT2B11: p-Value -1.35
- ERICH1: p-Value -1.35
- ABCG5: p-Value -1.35
- ZNF100: p-Value -1.35
- TP53TG5: p-Value -1.35
- KPNB1: p-Value -1.35
- SMG9: p-Value -1.35
- HNRNPA1 (heterogeneous nuclear ribonucleoprotein A1): p-Value -1.35
- EYS: p-Value -1.34
- WDTC1: p-Value -1.34
- QARS1: p-Value -1.34
- HOXD1: p-Value -1.34
- TMEM140: p-Value -1.34
- ARPC4-TTLL3: p-Value -1.34
- KRT1: p-Value -1.33
- PTGER3: p-Value -1.33
- POLR2G: p-Value -1.33
- WFIKKN2: p-Value -1.33
- AIMP2: p-Value -1.33
- CAMKK2: p-Value -1.33
- ZBTB6: p-Value -1.32
- UROC1: p-Value -1.32
- SOWAHC (sosondowah ankyrin repeat domain family member C): p-Value -1.32
- EBAG9: p-Value -1.32
- PPEF1: p-Value -1.31
- H3C2: p-Value -1.31
- DPH2 (diphthamide biosynthesis 2): p-Value -1.31
- CLNS1A: p-Value -1.31
- IL23A: p-Value -1.31
- SLC35G1: p-Value -1.31
- ZBTB34: p-Value -1.31
- MEST: p-Value -1.31
- FAU: p-Value -1.31
- CFAP74: p-Value -1.31
- TDO2: p-Value -1.31
- FABP2: p-Value -1.31
- CRLF2: p-Value -1.31
- H2BC14: p-Value -1.3
